Organism: Homo sapiens
Source: Enrichr library RNAseq Automatic GEO Signatures Human
Set type: genes differentially expressed between conditions of a GEO RNA-seq study

Up-regulated or higher (250):
KLF3, QPRT, ARHGAP32, SLC7A2, ATP9A, IRS1, PTPRU, STAT6, TXLNGY, SYTL2, IGF2, SLC1A1, GALNT8, TMTC3, EPHB3, CHST15, SATB2, SHROOM2, CORO1A, VEGFA, HOXA11, ANGPTL4, ERN2, TGFBR3, DCBLD1,
ERO1B, MID1IP1, SCD, HIVEP3, SCN4B, HMGCR, DDIT4, CAMK2D, B3GNT5, EGLN3, EEF1A2, SERTAD4, FGF23, GXYLT2, MYLIP, ZNF395, RAB31, PALD1, FOXA1, RAB11FIP5, EFNB2, NFIA, SREBF1, S100P, ASMTL,
FMNL2, PTP4A3, DYRK2, EFHD2, SETD5, PITX2, TGFBI, CDS1, DSC2, PAK1, ERO1A, SPTLC3, KIT, LAMB1, CDH1, BLTP1, MAP2, STK17B, LIMCH1, LRP6, CD24, PTK7, ID1, KDM3A, TP53I11,
DIP2C, ADGRL1, SELENBP1, PRR15, TSTD1, PDK1, ERRFI1, GRHL2, LPIN1, MSMO1, MFHAS1, PELI1, ALDH2, VWA2, TMEM54, C3, JAG1, AGR2, ACSL6, PLEKHG6, HOXA5, RIMS3, MLLT3, CKAP4, PTK2,
VGLL4, FASN, MYRF, RASEF, HOXA13, SPARC, SH3PXD2A, EPHA1, MTUS1, IFNGR1, LTBP1, CDH3, SHH, GGT1, CX3CL1, PARM1, KIAA1671, CRAT, LCP1, FRAS1, CARD14, KANK1, HOXA3, IL33, ATP7A,
PCSK9, PFKFB3, FDFT1, IDI1, ENAH, GDF15, INSIG1, SBSPON, PAQR5, CADPS, PTPN13, PPP1R3B, DENND11, DUSP16, CABIN1, GASK1B, CHI3L1, SMIM14, CEMIP, PAPSS2, TNFRSF10B, SERINC5, CSF1, ACSL3, SEMA3F,
SCG5, ROR1, SMAD4, PIK3C2B, GALNT12, SLC44A4, ID3, CMBL, ENTREP2, SLC16A2, KREMEN1, ATP8A1, ATP2C2, B4GALT1, KDM5D, ADORA2B, POF1B, MMP15, CGN, CYP26B1, STX3, CARMIL1, RRBP1, BIK, DSE,
ALCAM, LAPTM5, HMGCS1, KDM7A, KIAA1217, RASSF3, MSX2, CD276, TJP3, C1orf115, TMPRSS13, GALNT3, GAA, NHSL3, PFKFB4, ULK1, DTX4, ETS2, SYT7, RAB27B, RAB11FIP4, CAMK2N1, LRP1, TRIB3, RAB25,
AFAP1, LRATD1, TRAF5, GIT1, CPOX, TSPAN1, PEG10, SIK2, LIPG, BCL11A, CTSH, GATA6, PTPRF, CCL2, LDLR, P4HA1, CDH17, HDAC6, LINC03040, NDRG1, NPNT, LNX1, GSE1, IL18, CREB3L2,
PODXL, SCNN1A, UTRN, LRRC55, EPB41L4B, SESN3, NUP210, PLOD2, TBL1X, GRHL3, EPN3, TNFSF15, MET, GALC, TNS4, PAG1, USP9Y, CD74, ST3GAL5, NHS, EREG, SLC6A20, DDX3Y, S100A14, SLCO1B3

Down-regulated or lower (250):
MAP7D3, CDK15, NEU1, SCN5A, S100A2, BCL7B, PEA15, PTTG1IP, SLU7, ITGA1, APCDD1, ANTXR1, PTPRN2, AMOTL2, H2BC5, CEP19, IGFBP6, RBM42, VSIR, ATG12, POLE4, SLC10A3, RBP1, CTSA, SYT1,
RUFY1, KRT81, NEDD9, TBX18, GNG11, SCHIP1, NQO2, AP3S1, OVCA2, WNT5A, ATP6V1D, H1-2, PRKAR1B, ALDH1A3, SNX15, OBSL1, CPT1A, PIGW, GNAI1, NTRK2, TSPAN3, KIZ, FBXO27, S100A4, TIGAR,
ESM1, SLC48A1, COMMD8, TGM2, SYDE1, CYP24A1, PELO, DCBLD2, PDE4D, SCARA3, CAV2, TUBB6, PIGT, MXRA7, SLC16A6, TSPAN5, MYCL, HOXB2, S100A10, CTSZ, NDUFA12, NAT1, GPX3, UCP2, H2BC12,
NRSN2, PRDM1, MAB21L4, DRAP1, PTMS, C2CD3, DLG1, SH3TC2, GPX1, PLK2, AMOTL1, PPP1CA, SORBS2, CCN1, DAP, HAS2, MPDU1, AAR2, HSPA1A, LANCL2, CDKN2C, CDK8, GABRA3, PTGR1, ZBED2,
RAPGEF3, CDH11, TENM2, MCAM, AK5, DNAJB2, VTI1B, TCTA, FN1, PHLDB2, F13A1, ADI1, SLC40A1, ITGB5, ASB4, SPATS2L, GLI3, PTRHD1, KRT13, FYTTD1, NAPA, RASGRP3, LTBP2, CNPY2, CLDN11,
ZPR1, GRWD1, CSMD3, AXL, ARL4C, TUBB2A, CCDC85B, BAMBI, CAVIN3, MSRB3, UGCG, IGFBP7, AHRR, RBMS2, ADGRF1, AFAP1L1, H2AX, SEC31A, NR2F1, CAV1, TAX1BP3, DKK1, GABARAPL1, RASSF8, REXO1L6P,
CLDN1, AOC1, SH2D4A, PDGFB, GID8, MIR1915HG, ALPK2, NRP1, CDKN2A, TMEM47, NGFR, CADM4, VIM, PAM, MARCHF4, PLAU, SMIM10, EPHA4, H2BC11, MUCL1, RCC1L, FADS2, DYNLRB1, TMEM139, NMT2,
PSG1, BCL2L15, OXR1, FAM169A, KEAP1, SLC2A14, JPH2, LOXL4, HOXC8, INTS6, TRIP6, DNAJA4, FGF3, NELL2, CCN2, KRT34, OSBPL10, TM4SF1, PCYT1A, IL1RAPL1, ORMDL3, TNFRSF11B, CYP1A1, ARHGAP23, FGF9,
STC2, ZFP30, TGOLN2, ZMAT2, H4C9, SLC3A2, RPRD1B, PLA2G7, TIPARP, RNF6, OLFM1, PPME1, CRCP, ITSN2, NSUN5, MUC17, MSX1, GGH, SNX9, PDAP1, TLR4, CABYR, SLC2A3, H4C8, BCL2L1,
MYEOV, H2AC19, TUBB2B, TRMT61A, H2AC6, LAMC2, BCAP29, OAS2, CAVIN1, ANKRD1, WNT6, ANO4, POLR2J4, PAX6, USP17L6P, TMEM45B, FAM13B, TPD52L2, CYBRD1, AKAP12, NCALD, CLPTM1L, DCLK1, MEPCE, PKIG

Set: Voltage-Gated Scn5A Chemosensitivity 5-Fluorouracil GSE150134 1
Study: GSE150134
